# Silodosin_CHP-212

Organism: Homo sapiens
Source: Harmonizome dataset Tahoe Therapeutics Tahoe 100M Perturbation Atlas
Set type: drug perturbation
Association: gene-drug perturbation associations by differential expression of gene following drug perturbation
Measurement: gene expression by RNA-seq

Silodosin perturbation in CHP-212 cell line (Tahoe Therapeutics)

Increased expression (100):
NRG1, LSAMP, RBMS3, LPIN1, RNF213, DST, PTPRD, CDH10, GULP1, TRIO, THSD4, NALF1, HNRNPU, XPO1, CHD9, MSI2, PRKCA, LINGO2, DNM3, AKT3, ANTXR1, AUTS2, TAS2R14, UNC5C, PARP14,
SOS1, LRFN5, COL3A1, RPTOR, SMYD3, PUM2, MX2, TOP2A, PRKAR1A, HSPD1, GBE1, CANX, VMP1, EXT1, BBX, ITGAV, BICD1, LRBA, KCNT2, BAZ2B, NCAM2, CEMIP2, NRP1, DGKH, BPTF,
TBC1D5, EFNA5, N4BP2L2, KLHL13, RAD51B, ZNF638, IGF2BP3, PDE4D, ARID1B, DSCAM, HNRNPM, PTEN, NFKB1, EIF2AK2, APP, CSNK1A1, SH3PXD2A, RIGI, NREP, ASPM, ENPP2, SIK3, DHX9, MAML2, NAMPT,
PDZRN3, RC3H1, LUC7L3, FTO, PAN3, FBXW7, OSBPL1A, WDR43, REV3L, SOX4, IGF2BP2, EIF4B, SMURF2, CUX1, TULP4, CCDC14, DENND4C, DDX60L, ARHGAP9, DLC1, KDM5A, PCBP2, CLINT1, LARP4B, BMPR2

Decreased expression (100):
- GAPDH (glyceraldehyde-3-phosphate dehydrogenase)
- IGF2 (insulin like growth factor 2)
- VIM (vimentin)
- PTMA (prothymosin alpha)
- RPL23 (ribosomal protein L23)
- RPLP1 (ribosomal protein lateral stalk subunit P1)
- RPL34 (ribosomal protein L34)
- RPL35A (ribosomal protein L35a)
- TPT1 (tumor protein, translationally-controlled 1)
- DDX1 (DEAD-box helicase 1)
- EIF1 (eukaryotic translation initiation factor 1)
- RPL19 (ribosomal protein L19)
- RPS6 (ribosomal protein S6)
- TMSB10 (thymosin beta 10)
- RPS19 (ribosomal protein S19)
- RPS3 (ribosomal protein S3)
- RPL27 (ribosomal protein L27)
- RPS24 (ribosomal protein S24)
- NME2 (NME/NM23 nucleoside diphosphate kinase 2)
- S100A6 (S100 calcium binding protein A6)
- AKAP12 (A-kinase anchoring protein 12)
- RPL31 (ribosomal protein L31)
- RPS8 (ribosomal protein S8)
- RPS17 (ribosomal protein S17)
- ACTG1 (actin gamma 1)
- FTL (ferritin light chain)
- RPL35 (ribosomal protein L35)
- VCL (vinculin)
- RPL32 (ribosomal protein L32)
- RPL7A (ribosomal protein L7a)
- RPL36 (ribosomal protein L36)
- RPL12 (ribosomal protein L12)
- SLC25A37 (solute carrier family 25 member 37)
- RPL38 (ribosomal protein L38)
- RPS11 (ribosomal protein S11)
- FAM162A (family with sequence similarity 162 member A)
- EEF2 (eukaryotic translation elongation factor 2)
- STC1 (stanniocalcin 1)
- HLA-A (major histocompatibility complex, class I, A)
- RPS12 (ribosomal protein S12)
- POFUT4 (protein O-fucosyltransferase 4)
- IER3 (immediate early response 3)
- RPL9 (ribosomal protein L9)
- RPL11 (ribosomal protein L11)
- RPS27 (ribosomal protein S27)
- RPL18 (ribosomal protein L18)
- HAND2 (heart and neural crest derivatives expressed 2)
- TOMM20 (translocase of outer mitochondrial membrane 20)
- ATF4 (activating transcription factor 4)
- SQSTM1 (sequestosome 1)
- RPS27A (ribosomal protein S27a)
- RPS13 (ribosomal protein S13)
- RACK1 (receptor for activated C kinase 1)
- RPLP0 (ribosomal protein lateral stalk subunit P0)
- RPLP2 (ribosomal protein lateral stalk subunit P2)
- GPC5 (glypican 5)
- B2M (beta-2-microglobulin)
- SCD (stearoyl-CoA desaturase)
- S100A9 (S100 calcium binding protein A9)
- UQCRB (ubiquinol-cytochrome c reductase binding protein)
- DDX56 (DEAD-box helicase 56)
- RPL30 (ribosomal protein L30)
- RPS16 (ribosomal protein S16)
- LGALS1 (galectin 1)
- RPL7 (ribosomal protein L7)
- RPL37 (ribosomal protein L37)
- TPST1 (tyrosylprotein sulfotransferase 1)
- DDIT4 (DNA damage inducible transcript 4)
- HSP90AB1 (heat shock protein 90 alpha family class B member 1)
- RPL28 (ribosomal protein L28)
- GARS1 (glycyl-tRNA synthetase 1)
- SLC38A2 (solute carrier family 38 member 2)
- ARF1 (ARF GTPase 1)
- FMN1 (formin 1)
- IRF2BP2 (interferon regulatory factor 2 binding protein 2)
- PKM (pyruvate kinase M1/2)
- SERPINE1 (serpin family E member 1)
- MARCKS (myristoylated alanine rich protein kinase C substrate)
- RPL36A (ribosomal protein L36a)
- RPS29 (ribosomal protein S29)
- NDRG1 (N-myc downstream regulated 1)
- ERRFI1 (ERBB receptor feedback inhibitor 1)
- LGR5 (leucine rich repeat containing G protein-coupled receptor 5)
- SERF2 (small EDRK-rich factor 2)
- SCN9A (sodium voltage-gated channel alpha subunit 9)
- RPL15 (ribosomal protein L15)
- RPS21 (ribosomal protein S21)
- UBA52 (ubiquitin A-52 residue ribosomal protein fusion product 1)
- GDF15 (growth differentiation factor 15)
- PIP5K1A (phosphatidylinositol-4-phosphate 5-kinase type 1 alpha)
- TKT (transketolase)
- RPL10A (ribosomal protein L10a)
- SEPTIN2 (septin 2)
- WDR45B (WD repeat domain 45B)
- DCAF7 (DDB1 and CUL4 associated factor 7)
- POLR2A (RNA polymerase II subunit A)
- MEIS2 (Meis homeobox 2)
- RIC1 (RIC1 partner of RAB6A GEF complex)
- FTH1 (ferritin heavy chain 1)
- SLC25A5 (solute carrier family 25 member 5)
